Organism: Homo sapiens
Source: Enrichr library LINCS L1000 Chem Pert
Set type: genes differentially expressed after treatment with a drug or compound
Resource: https://clue.io/

Up-regulated or higher (7):
SESN1, CLU, EFEMP1, TRIM22, SC5D, AREG, ALCAM

Down-regulated or lower (11):
COL3A1 S100P COL1A2 ARG1 CXCL1 HSPA2 LEF1 FGFR3 ITGA6 LUM KLF4

Gene list: LJP007 A549 24H-KW-2449-3.33
